Organism: Homo sapiens
Source: Enrichr library LINCS L1000 Chem Pert Consensus Sigs
Set type: genes differentially expressed after treatment with a drug or compound
Resource: https://maayanlab.cloud/sigcom-lincs/#/Download

Up-regulated or higher (249):
ACLY, ACSL5, ACYP2, ADAM28, ADGRG2, ADH5, ADK, AKR1B10, AKR1C1, AKR1C2, AKR1C3, ALAS2, ALCAM, ALDH3A1, ALDH3B2, ALDH5A1, ANXA2, ANXA4, AP1S2, APOBEC3A, APOC1, ASF1A, ASXL2, ATP5F1C, AZIN1,
BEX1, BIK, BIN1, BIN2, BIRC2, BIRC3, BUD23, C3, CAMK2N1, CAPG, CAPRIN1, CASP1, CASP7, CBR3, CCK, CCL20, CCNF, CD48, CD52, CD9, CDC42EP4, CDH6, CENPU, CHP1, CHST15,
CKS2, CLU, CNN1, CNTNAP2, COG7, COMMD3, COPS4, COPS7A, CORO1A, CRYBG1, CRYM, CST7, CSTA, CX3CR1, CYB5A, CYCS, DCLRE1C, DEF8, DES, DIPK1A, DKK4, DLG5, DNAJC12, DNAJC7, E2F2,
EAPP, EIF5, EIF5A, EMX2, ENC1, EPCAM, EPHA4, EPHB6, FABP7, FAM3C, FCN1, FOSL2, FXYD2, GALNT6, GDI2, GINS2, GLIPR1, GLUL, GMPR, GNLY, GSR, GSTO1, GSTZ1, GZMA, GZMK,
HGD, HMGN4, HOXD10, HOXD11, HSPA8, ID3, IGFBP4, IGLL1, IL10RB, INSM1, IRF8, ITPR1, JUN, KIAA0753, KMO, KRT13, KRT19, KRT5, KRT6A, LAMTOR5, LCK, LDAH, LEF1, LGALS2, LGALS3,
LGALS9, LPXN, LSM2, LST1, LTB, LTF, LY86, LYN, MAD1L1, MAOB, MAP3K2, MMP7, MTERF3, MYBPC1, NAGK, NAMPT, NDP, NDUFA7, NELL2, NPIPB3, NPTXR, NPY, NQO2, NRIP3, NUDT21,
NUSAP1, OAT, OLFM1, ORC5, PAGE4, PARP2, PDE4B, PDZK1IP1, PERP, PLAC8, PLBD1, PLEKHF2, PLEKHO1, PNMA2, POLG2, POPDC3, PPID, PPOX, PPP2R3C, PPP4R3A, PREB, PREPL, PRKAG2, PRKCB, PSMA1,
PSMA6, PSMD10, PTBP3, PTS, QPCT, QRSL1, RAMP1, RARRES1, RBP1, RFC2, RGS10, RHOB, RNASET2, RNF14, RRM2, RUBCNL, S100A7, S100A8, S100A9, S100P, SALL1, SATB2, SELENOT, SERHL2, SERPINA3,
SERPINF1, SH3YL1, SIDT1, SINHCAF, SKP1, SLC15A2, SLC22A4, SLC44A4, SLC5A6, SMAGP, SNAP25, SNX3, SOD1, SORD, SPR, SRSF7, SSBP2, STEAP1, SYK, SYT1, TBC1D8, TCL1A, TEX30, TGFBR2, TGIF1,
TNFAIP8, TPM4, TRAPPC3, TRIB2, TRIM38, TSPAN13, TSPAN5, TSPAN7, TSPAN8, TUBB2A, TXNDC9, UBE2S, UFD1, UGCG, VAMP5, VAV3, VDAC1, VRK1, WASHC3, WT1, YBX3, YME1L1, YPEL5, ZNF443

Down-regulated or lower (248):
ABAT, ACKR3, ACOT9, ACSL1, ACTN4, ADAT1, ADCY9, ADGRE5, ADGRF5, ADIPOQ, ALDH1A3, ALDH9A1, AMOTL2, ANKRD11, ANOS1, ANXA3, AOC3, APP, AQP1, AREG, ARHGAP29, ARHGEF40, ARMCX1, ARMCX2, ARNT2,
ASPH, BCAR3, BCL2L2, BGN, BICC1, BMP2, BST2, CANT1, CBX1, CCDC86, CCN1, CCN2, CD40, CDC20, CDKN2A, CDR2L, CFH, CHI3L1, CLC, COL11A1, COL15A1, COL3A1, COL4A3, COL5A2, COL9A2,
CPM, CRABP1, CSRP1, CTSC, CTSV, CTSZ, CXCL10, CXCL11, CXCL9, CYP27B1, DAD1, DDAH1, DDR2, DDX21, DKC1, DMD, DNAJA3, DOCK9, DRAM1, EBI3, EFNA1, EGFL6, ENAH, ENPP4, EPB41L3,
EPB41L4B, EXT1, F13A1, FOLR1, FSTL3, GABRE, GALNT2, GLS, GNAS, GOLGA8A, GOLGA8H, GOLPH3, GPRC5B, GPX3, GRAMD2B, GREM1, HAT1, HEY2, HSP90B1, HSPG2, IARS2, IGF1R, IGF2BP3, IKZF1, INAVA,
INHBB, INSR, ITGA3, KCNJ2, KLF5, KLF7, KLHL3, KPNA6, KPNB1, L1CAM, LGR4, LIMCH1, LMO3, LPL, LRIG1, LUM, LY75, MAF, MAGEA12, MAGEA3, MAGEA6, MAMLD1, MAN2A1, MCAM, MDFIC,
MEST, MET, METRN, MGLL, MMP2, MPPED2, MSLN, MT1E, MT1F, MT1G, MT1H, MT1HL1, MT1M, MT1X, MT2A, MTUS1, MXRA5, MYH10, MYO1D, MYO5C, MYO6, NACC2, NAV2, NES, NFIB,
NID1, NPTX2, NSDHL, NUPR1, NXN, OXA1L, PAM, PBX3, PDE1A, PDGFC, PDGFRA, PDHA1, PDPK1, PDZD2, PDZRN3, PHACTR2, PHYH, PIK3C2B, PIM1, PLAAT3, PLAGL1, PLCB4, PLCXD1, PLEKHB1, PLK2,
PLOD2, PLS3, PLSCR4, PNMA8A, PPL, PPP1R13B, PRRG1, PRSS21, PSD3, PTX3, PXDN, QKI, RAPGEF5, RBPMS, REC8, RFTN1, RGS5, RHOBTB3, ROBO1, RPS6KA2, RRS1, RTN2, SAMD4A, SAMSN1, SDC3,
SERPINB5, SERPINE2, SFRP1, SFTPB, SGK1, SLC12A2, SLC19A2, SLC31A2, SLC39A14, SLCO3A1, SLIT2, SMARCA1, SMC1A, SNAI2, SNX1, SNX11, SORBS3, SOX10, SPATA20, STAP2, STC2, STON1, STUB1, SUCLG2, SYNGR2,
SYNM, TACC1, TBX3, TGFB1I1, TGFBR3, THBS2, THSD7A, TIMP3, TM9SF3, TNFRSF10B, TNFSF4, TNS3, TRIM44, TWIST1, VEGFC, WASHC4, WSB1, WWC3, XYLT1, ZBED2, ZEB2, ZFHX4, ZNF281

Gene list: LY-2811376
